B4GALT4
Homo sapiens, CM4AI KOLF21J CRISPRi Gene Perturbation Atlas, Harmonizome

Up-regulated genes (206):
PKP1 OTUD6A ATP6AP1 AMER3 TMEM278 S100Z NMUR1 ODF1 FIS1 SLCO1C1 MYO16 CYP2C9 NOTUM CES4A LYLDT1 SNTA1 UMOD SPRN SPEF2 SCG2 NEUROG3 PPP1R3A SERPINH1 NR2F2 SIX6
IL16 PLPP4 PMPCB PRDX3 LMBRD1 MCHR1 KIF21A SH3TC1 FYB1 C11orf87 XRN2 PSG3 ARHGAP36 HOXC13 KRT222 AMN TMEM243 MAG LILRB1 UBA7 APOC2 RASGRP3 GLP2R PCDH8 BCAS2
STOML2 P2RX2 SYCE3 HELT CIBAR2 GFI1B TMPRSS3 DMBX1 FUT3 HAX1 SKOR2 SAT2 PGA3 MC4R CSF1R NANOGNB MOB1A FOLR1 NIPAL4 DUOX2 P2RY2 NDST2 YPEL3 KCNA7 TMEM132D
UCN SLC23A3 TMPRSS11A TGM6 ARMH2 LMNTD1 AGAP2 NSG2 S100A1 ENPP5 AHSG C20orf204 NDST4 FGF9 DCT POLR1C CFAP74 THAP9 STX11 CATSPER3 IQCF1 TDO2 AQP9 FOXN4 NDEL1
DYNLT2 SERPINA5 GSTO2 PEX11B OR4D9 ADH1A EEF1AKMT1 FAM81B C2orf78 MOBP WNK4 CLEC6A RLN3 TRARG1 GUCY2D C20orf144 RNASE6 LRCH1 PCDHA8 PLGLB2 C2orf66 GOLGA8K NPM2 RANBP1 KLRK1
PADI4 TEKT1 CHI3L2 PRODH2 PMVK UGT1A1 PITX1 AQP8 CXCL3 FAM180A CDSN TFEC HBE1 GUCY1A1 ADGRG7 DMRTC2 CDCP2 ARL13A TRHDE FAM237A DUXA ATRN ADGRG1 TAOK2 TUBB1
TRIM54 CTSS SPRR1B SIX3 SLC25A1 TEX12 LAPTM4A CCDC82 CHRDL2 IL5 INTS5 HTR6 NR1H4 C10orf53 FAM186B S100A13 SRRM2 NXPE1 ZNF277 LRRC66 ANGPTL7 SSX5 GCNT3 TM6SF1 TEX13C
B4GALNT1 RP1 ITLN1 TNS4 LOC124903317 MYO1A ZACN ZSWIM2 IQCF3 CAMK2N1 C2orf80 AREG SP5 HDHD3 CRYGA CLDN22 CMA1 TNKS CATSPERB NPR3 LAPTM5 RFLNB MPL SNN PTGFR
MYF6 CLDN34 WNT8B ADTRP APOL3 ASB10
